Organism: Homo sapiens
Source: Harmonizome dataset CMAP Signatures of Differentially Expressed Genes for Small Molecules
Set type: small molecule perturbation
Association: gene-small molecule associations by differential expression of gene following small molecule perturbation
Measurement: gene expression by microarray

Increased expression (99):
POLR3G, CDC42, ATOSB, TTC31, ZNF408, SLC35A3, CENPI, WDTC1, BCL7A, ENO3, N4BP1, CCNT1, PALM, CR1, LINC00339, ZNF444, NRGN, DUSP3, PCGF2, GRK5, TRA, MYO1C, AMBRA1, PRKX, SLC23A2,
CNTN1, IGFBP7, NDUFS8, NUP205, SP140L, SECISBP2L, SBNO1, COPS8, ACAN, SAG, TM2D1, KIZ, SPDEF, GEMIN6, GUSBP3, SMAD6, MAP2K7, RECQL4, HTATSF1, RPS11, HDAC7, OSBPL2, TNK1, NRBP1, DUSP2,
GNB5, BCKDHB, BCL7C, CNNM2, VPS13D, HIRA, FN1, SH3BP2, SDC2, USP2, KDM5A, HYI, ATG12, RBM19, KATNB1, NOL12, AIM2, BATF, SAMD9, MDC1, BEGAIN, HAUS5, ZNF318, SLC16A7, TRMT61A,
MED1, LRRC23, CANT1, GOLIM4, ATF7IP2, CLEC11A, SOCS3, OVGP1, CDK5, TRMO, PKNOX1, SMG5, POLG, TGIF2, DEAF1, ZNF350, GDPD3, POLR2D, SUPT6H, STAM2, POLD4, LGALS8, MMP25, ARID5A

Decreased expression (99):
- PREPL (prolyl endopeptidase like)
- ASH1L (ASH1 like histone lysine methyltransferase)
- CHST4 (carbohydrate sulfotransferase 4)
- LRRC37A2 (leucine rich repeat containing 37 member A2)
- HINFP (histone H4 transcription factor)
- AMPD2 (adenosine monophosphate deaminase 2)
- GSTCD (glutathione S-transferase C-terminal domain containing)
- DIXDC1 (DIX domain containing 1)
- ACTMAP (actin maturation protease)
- DNAJA4 (DnaJ heat shock protein family (Hsp40) member A4)
- CLTCL1 (clathrin heavy chain like 1)
- C12orf43 (chromosome 12 open reading frame 43)
- AZI2 (5-azacytidine induced 2)
- TSPAN32 (tetraspanin 32)
- GTF3C4 (general transcription factor IIIC subunit 4)
- MAVS (mitochondrial antiviral signaling protein)
- NSD1 (nuclear receptor binding SET domain protein 1)
- EPM2AIP1 (EPM2A interacting protein 1)
- KIFBP (kinesin family binding protein)
- SFMBT1 (Scm like with four mbt domains 1)
- ANKRA2 (ankyrin repeat family A member 2)
- RPL23AP32 (ribosomal protein L23a pseudogene 32)
- MBIP (MAP3K12 binding inhibitory protein 1)
- SNX6 (sorting nexin 6)
- SUN2 (Sad1 and UNC84 domain containing 2)
- MAFB (MAF bZIP transcription factor B)
- TIPIN (TIMELESS interacting protein)
- FCHSD2 (FCH and double SH3 domains 2)
- FBXL6 (F-box and leucine rich repeat protein 6)
- MGAM (maltase-glucoamylase)
- RPAP1 (RNA polymerase II associated protein 1)
- CARHSP1 (calcium regulated heat stable protein 1)
- MCRS1 (microspherule protein 1)
- MYO19 (myosin XIX)
- CSK (C-terminal Src kinase)
- MUL1 (mitochondrial E3 ubiquitin protein ligase 1)
- THAP12 (THAP domain containing 12)
- CAPG (capping actin protein, gelsolin like)
- CEP170B (centrosomal protein 170B)
- ADAMTS9 (ADAM metallopeptidase with thrombospondin type 1 motif 9)
- DSN1 (DSN1 component of MIS12 kinetochore complex)
- RPS6KC1 (ribosomal protein S6 kinase C1)
- GSTM1 (glutathione S-transferase mu 1)
- CEP85 (centrosomal protein 85)
- PODNL1 (podocan like 1)
- ZNF768 (zinc finger protein 768)
- HGSNAT (heparan-alpha-glucosaminide N-acetyltransferase)
- TMEM11 (transmembrane protein 11)
- C1GALT1 (core 1 synthase, glycoprotein-N-acetylgalactosamine 3-beta-galactosyltransferase 1)
- MCAT (malonyl-CoA-acyl carrier protein transacylase)
- RPIA (ribose 5-phosphate isomerase A)
- ANKRD40 (ankyrin repeat domain 40)
- CDK5RAP2 (CDK5 regulatory subunit associated protein 2)
- MMS19 (MMS19 cytosolic iron-sulfur assembly component)
- ECI1 (enoyl-CoA delta isomerase 1)
- RBM41 (RNA binding motif protein 41)
- ASB13 (ankyrin repeat and SOCS box containing 13)
- CEND1 (cell cycle exit and neuronal differentiation 1)
- CD82 (CD82 molecule)
- SUPT5H (SPT5 homolog, DSIF elongation factor subunit)
- AMT (aminomethyltransferase)
- UGGT1 (UDP-glucose glycoprotein glucosyltransferase 1)
- UBQLN4 (ubiquilin 4)
- CSRNP2 (cysteine and serine rich nuclear protein 2)
- TMEM50B (transmembrane protein 50B)
- IFNA17 (interferon alpha 17)
- HACD3 (3-hydroxyacyl-CoA dehydratase 3)
- NEK11 (NIMA related kinase 11)
- KIF15 (kinesin family member 15)
- MAPK10 (mitogen-activated protein kinase 10)
- UBE2NL (ubiquitin conjugating enzyme E2 N like (gene/pseudogene))
- RFPL3 (ret finger protein like 3)
- PIN1 (peptidylprolyl cis/trans isomerase, NIMA-interacting 1)
- DPF2 (double PHD fingers 2)
- WRN (WRN RecQ like helicase)
- FAM50B (family with sequence similarity 50 member B)
- TIAM2 (TIAM Rac1 associated GEF 2)
- RPL13P5 (ribosomal protein L13 pseudogene 5)
- PTCD1 (pentatricopeptide repeat domain 1)
- EXOSC10 (exosome component 10)
- ZNF189 (zinc finger protein 189)
- PTGES2 (prostaglandin E synthase 2)
- TAF15 (TATA-box binding protein associated factor 15)
- LYPLA2P1 (LYPLA2 pseudogene 1)
- DCUN1D2 (defective in cullin neddylation 1 domain containing 2)
- FBXL14 (F-box and leucine rich repeat protein 14)
- UBXN2B (UBX domain protein 2B)
- FURIN (furin, paired basic amino acid cleaving enzyme)
- LBR (lamin B receptor)
- CHRNA6 (cholinergic receptor nicotinic alpha 6 subunit)
- ZNF770 (zinc finger protein 770)
- SLN (sarcolipin)
- TYW2 (tRNA wybutosine-synthesizing protein 2)
- DDX54 (DEAD-box helicase 54)
- PHLDA2 (pleckstrin homology like domain family A member 2)
- RSF1 (remodeling and spacing factor 1)
- TUBA3C (tubulin alpha 3c)
- RNPEPL1 (arginyl aminopeptidase like 1)
- PCMTD2 (protein-L-isoaspartate (D-aspartate) O-methyltransferase domain containing 2)

Gene list: streptomycin-1578
